PTGER2
Homo sapiens, Harmonizome dataset LINCS L1000 CMAP CRISPR Knockout Consensus Signatures

prostaglandin E receptor 2 (subtype EP2), 53kDa. This gene encodes a receptor for prostaglandin E2, a metabolite of arachidonic acid which has different biologic activities in a wide range of tissues. Mutations in this gene are associated with aspirin-induced susceptibility to asthma. [provided by RefSeq, Oct 2009] (NCBI Entrez Gene Database, 5732)

Link: https://ncbi.nlm.nih.gov/gene/5732
Set type: gene perturbation
Association: gene-gene associations by differential expression of gene A following perturbation of gene B
Measurement: gene expression by L1000 assay

Increased expression (250):
CXCL14, FGFR3, NFKB2, ESR1, CA2, LRIG1, HMGCS1, SUB1, BCHE, SSBP2, DHFR, RPA3, NRN1, MMP1, MNAT1, CHI3L1, SELENOP, HBB, DNAJA3, GLUL, BNIP3, LTF, PRDX2, SLC39A8, COL6A2,
IGFBP2, POLR2L, MAP7, TSPAN12, CD320, WFDC2, SLC2A4RG, MMP10, GUCY1B1, MTHFD1, GANAB, FCGR3B, FASN, SERPINB4, GINS1, CXCL6, RAPSN, PROM1, LIG1, POLE2, FSTL1, SPRY1, XPO7, SHMT1, NUCKS1,
KRT1, ENO2, ITGB3BP, PLAT, RRAGA, AUTS2, SERPINB3, CCNF, LPAR1, EMX2, CIT, SPINK5, CP, FCGR2B, HPF1, SERPINI1, IMPA2, RAPGEF5, DCXR, CTBP1, GGH, S100A2, PECR, SRP9, GATM,
ICMT, BBOX1, CYP4F3, HNRNPA3, BIRC5, VCAM1, MS4A3, NDUFB6, CDCA4, HMGB1, SPRR1B, ECI2, HP, SAMSN1, TENT5C, ARHGDIB, FCGR2A, S100A9, PLEK, ARG1, HS3ST1, SRGN, ANP32A, B3GNT1, GNAO1,
HSPA13, HS2ST1, SKP2, FBXO5, NUSAP1, LYZ, HELLS, HMG20B, MNDA, NQO2, HDAC6, DUT, S100A8, SERPINE2, PRKD3, GCA, PBX1, H2AZ2, PXMP2, RIDA, PSD3, LMNB1, NUP43, DHCR24, SPRY4,
TEX30, SSX2IP, GUCY1A1, LBR, DLGAP5, MFHAS1, TUBA1A, ACAT2, KCNN2, PIPOX, ANXA6, DCK, GLTP, HLTF, GUSBP3, KRT10, ALDH8A1, ZW10, FTO, LDOC1, SLCO2B1, GLDC, CPVL, AQP3, DCAF10,
UAP1, MYBL1, TOP2A, KHDRBS3, PITX1, ST3GAL6, BEX1, KANK2, TNC, GSTA4, KRT2, ELANE, LAPTM5, CYP1A2, DEGS1, FPR1, RNASE1, KIF15, TNFAIP6, BMI1, TXNIP, GHR, CRIP2, NRGN, FUS,
CACNA2D2, HOPX, PSAT1, YEATS4, GPSM2, POLE3, PLSCR4, PTPRZ1, TIMELESS, ARID4A, TRMT5, CALR, CLU, RCN2, ARL3, TK1, GRAMD1C, FANCG, SIVA1, SLC15A2, SPARC, GBA3, GLO1, NME4, TYROBP,
TMEM109, NPM3, OIP5, LDLRAP1, GCK, CDC14B, RNASE2, ACAD8, NEIL3, AMD1, PDZK1, TUBB2A, PCYOX1, EXPH5, PDZD8, RNF130, CYP39A1, RNASEH2A, AQP9, FCER1A, CCNE2, FMO3, ABHD17A, ACTB, FCGBP,
FJX1, BIN2, TMEM47, HMGB3, NSD2, WDR76, HBS1L, RAD51AP1, UNG, AMPD3, RNF5, MUC16, SLC27A5, ECHDC2, H1-10, MYL1, CNOT7, APMAP, GBE1, C1orf174, CREB5, ITGA4, BGN, CLC, MIS18A

Decreased expression (249):
CDKN1A, HSPA1A, ISG15, LGALS3BP, SPINK1, S100P, BIK, MYBPC1, TM4SF1, RTN2, SEMA3C, KYNU, AKR1C2, S100A10, AMIGO2, SFRP4, IGF2BP3, ISG20, TNNC1, GPX2, MYOF, VAMP8, CKM, CHGB, IFI27,
NEFH, PEG10, IFI6, CYP1B1, CXCL13, PARP12, MIR22HG, AKAP12, HERC6, EGR2, FXYD3, GPRC5A, CALB1, INPP4B, RNF128, NELL2, MVP, TNNC2, ATF3, GOLGA8A, RHOBTB3, PEG3, HSPH1, OGN, TRIM22,
IFI35, CRYAB, IGFBP6, JUNB, SYT1, MX1, MYL2, TIPARP, DKK1, CAMK2N1, MB, SPOCK1, CCL20, HERPUD1, IER5, ITGAV, KRT19, SLC16A5, TBX3, AKR1C1, FOSB, ARHGEF3, KRT18, EEF1A2, TNNT1,
L1CAM, GBP2, SMAD3, IKBKE, PPARG, NRCAM, AREG, ID3, CXCL2, TGFA, APOD, IFIT1, PFKP, LUM, ANXA4, ASS1, OSR2, CRISPLD2, SLN, CLTB, TGM2, AKR1B10, H2BC5, ROBO1, FOXO1,
CRABP1, KLHL24, PHLDA2, ITGAE, ELF4, OAS1, AMDHD2, PRSS23, AIM2, IRS2, KLHL41, KLK10, ELF1, DHRS2, CARD10, ETFB, TFRC, IFI44L, TP53I3, OPN3, COL14A1, H2BC21, PLK2, POLDIP2, JAG1,
ANXA1, RNF6, H2BC12, TTN, PRSS21, MAP1LC3B, SP100, ABHD4, ACTA1, MX2, GGT1, GCNT3, NCOA3, CRYBG1, IL32, RBM47, CHIC2, RPS27L, EPCAM, LRRN3, KRT81, ACTA2, SQSTM1, PYCARD, DNAJB2,
WARS1, PDE4DIP, PLCB1, GADD45A, SPATS2L, MYO1C, BMP4, IFIT3, BMP2, FABP4, RELB, LXN, IFI44, GATA6, GPR137B, HNMT, MDK, MAF, AKR1C3, GBA1LP, TNNI2, HOMER1, SNAP25, EGR1, FHOD3,
THBS1, DHX32, HK2, ARL14, WSB2, AFTPH, PLXND1, PDE8B, TIGAR, UPP1, NEDD9, PALLD, TENT5A, DSP, EFNA1, CD36, TSPAN8, TARP, DEPP1, TYMP, KRT7, GABRP, TAX1BP3, RRAGD, SPR,
TNFRSF21, ATP2A1, PIEZO2, AZGP1, IL1B, WASHC4, LHFPL2, GSN, FILIP1L, SPHK1, ALDH1A1, SIK1, ASNS, E2F2, ZNF706, SLC38A1, MYH2, FHL2, MMP19, FIS1, CA4, HEPH, SUPV3L1, KLF4, FBLN1,
INHBA, LY96, ACTC1, SVIL, TRAF3IP2, BTG2, ABCG2, RABAC1, AK1, PIM1, STAT6, MAFF, SLC29A3, MYOT, CNN1, TGFBI, CLDN8, NUDT9, CIDEC, CSRP3, SINHCAF, ANXA11, DCN, TRANK1
